Organism: Mus musculus
Source: Enrichr library Drug Perturbations from GEO 2014 (part 1 of 2)
Set type: genes differentially expressed after treatment with a drug or compound
Resource: http://www.ncbi.nlm.nih.gov/geo/

Up-regulated or higher (4465):
1110003F02Rik, 1110004F10Rik, 1110059E24Rik, 1600014C23Rik, 1700003F12Rik, 1700020A23Rik, 1700025G04Rik, 1700036A12Rik, 1700051A21Rik, 1700066M21Rik, 1700123O20Rik, 1810030O07Rik, 1810055G02Rik, 2210411A11Rik, 2210416O15Rik, 2310007O11Rik, 2310011J03Rik, 2310022A10Rik, 2310033P09Rik, 2310057M21Rik, 2310061I04Rik, 2410002F23Rik, 2410004B18Rik, 2600001M11Rik, 2610201A13Rik,
2610318N02Rik, 2700049A03Rik, 2810025M15Rik, 2810408I11Rik, 2810410D24RIK, 2900046B09Rik, 3000002C10Rik, 3110073H01Rik, 4921509J17Rik, 4921516A02Rik, 4930423M02Rik, 4930447F24Rik, 4930453N24Rik, 4930503L19Rik, 4930507D05Rik, 4930524J08Rik, 4930528J11Rik, 4930549G23Rik, 4930556A12Rik, 4930579G24Rik, 4931413K12Rik, 4932703K07Rik, 4933404O12Rik, 5031439G07Rik, 5730408K05Rik,
5830417I10Rik, 5830469G19Rik, 5830485P09Rik, 8030431A06RIK, 9130401M01Rik, 9430022A06Rik, 9530053P14Rik, 9530078B04Rik, 9630025H16Rik, 9930004E17Rik, A130040M12Rik, A230065C20Rik, A230072E10Rik, A730071L15Rik, Aaas, Aacs, Aagab, Aak1, Aar2, Aars1, Aarsd1, Aasdhppt, Aatf, Abca9, Abcb1b,
Abcb6, Abcb7, Abcc4, Abcc5, Abce1, Abcf1, Abcf2, Abcf3, Abcg2, Abhd10, Abhd11, Abhd12, Abhd13, Abhd14a, Abhd17a, Abhd17b, Abhd17c, Abhd2, Abhd5, Abhd6, Abhd8, Abi1, Abi2, Abt1, Abtb2,
Acaa2, Acaca, Acad9, Acadl, Acadm, Acap3, Acat1, Acat3, Acbd6, Acin1, Ccr10, Acly, Aco1, Aco2, Acot10, Acot2, Acot7, Acot9, Acp1, Acsl1, Acsl5, Acss2, Actl6a, Actr10, Actr1a,
Actr1b, Actr2, Actr3, Acvr2a, Acy1, Ada, Adam15, Adam1a, Adamts1, Adap1, Adar, Adat2, Adat3, Adcy5, Adcyap1r1, Add3, Adgra3, Adgrg1, Adgrl1, Adh5, Adi1, Adipor1, Adissp, Adk, Adm,
Adm2, Ado, Adpgk, Adrm1, Adsl, ADSS, Aebp1, Aebp2, Aen, Aff1, Aff3, Afg2a, Afg3l2, Aftph, Agap1, Agbl5, Agfg1, Agfg2, Agpat1, Agpat5, Agps, Ahctf1, Ahcy, Ahcyl1, Ahcyl2,
Ahdc1, Ahsa1, Ahsa2, AI197427, AI314180, AI314976, AI480653, AI506816, Aida, Aifm1, Aifm2, AIM1, Aimp1, Aimp2, Ajm1, AK010878, Ak2, Ak4, Akap1, Akap8, Akirin1, Akirin2, Akr1b1, Akt1, Akt1s1,
Akt2, Alad, Alas1, Aldh16a1, Aldh18a1, Aldh1l2, Aldh3b3, Aldoa, Aldoc, Alg10, Alg12, Alg14, Alg2, Alg3, Alg8, Alg9, Alkbh3, Alkbh5, Alkbh7, Alox5, Als2, Alyref, Alyref2, Amd1, Amhr2,
Ammecr1l, Ampd2, Ampd3, Anapc1, Anapc10, Anapc15, Anapc16, Anapc7, Angpt4, Angptl4, Angptl6, Ank1, Ankib1, Ankle2, Ankrd10, Ankrd11, Ankrd13a, Ankrd13b, Ankrd13c, Ankrd27, Ankrd34a, Ankrd39, Ankrd40, Ankrd54, Ankrd9,
Anln, Ano6, Anp32a, Anp32b, Anp32e, Anxa2, Aopep, Ap1b1, Ap1m1, Ap1s1, Ap1s2, Ap1s3, Ap2a1, Ap2a2, Ap2b1, Ap2m1, Ap3d1, Ap4s1, Apba3, Apex1, Apex2, Aph1a, Api5, Apip, Apln,
Apmap, Apoo, Appbp2, Appl1, Aprt, Aqp11, Aqp5, Aqr, Arap2, Arcn1, Arf1, Arf3, Arf6, Arfgap2, Arfip2, Arfrp1, Arglu1, Arhgap11a, Arhgap17, Arhgap19, Arhgap21, Arhgap32, Arhgap35, Arhgap42, Arhgdia,
Arhgdib, Arhgdig, Arhgef2, Arhgef7, Arid1a, Arid2, Arid5a, Arih2, Arih2os, Ark2c, Arl14ep, Arl6, Arl6ip4, Arl6ip5, Arl6ip6, Arl8b, Armc1, Armc6, Armcx2, Armcx4, Arpc2, Arpc4, Arpc5l, Arpp19, Arrb2,
Arrdc1, Arrdc4, Arsb, Art1, Asb13, Asb6, Asb7, Asf1a, Asf1b, Ash2l, Asns, Asph, Aspm, Asrgl1, Atad1, Atad2, Atad2b, Atad3a, Atad5, Atf1, Atf3, Atf4, Atf5, Atf6, Atf6b,
Atg16l1, Atg2b, Atg3, Atg5, Atg9a, Atic, Atl2, Atm, Atox1, Atp13a1, Atp13a3, Atp1a1, Atp1b3, Atp23, Atp2a2, Atp4b, Atp5f1a, Atp5f1b, Atp5f1c, Atp5f1d, Atp5mc1, Atp5mc3, Atp5me, Atp5pb, Atp6ap1,
Atp6ap2, Atp6v0a2, Atp6v0b, Atp6v0c, Atp6v1a, Atp6v1c1, Atp6v1d, Atpaf2, Atrx, Rad54l, Atxn2l, Atxn7l2, Atxn7l3, AU020206, Aup1, Aurka, Aurkaip1, Aurkb, Aven, Avpi1, Axin1, Azin1, B230337E12Rik, B3galnt1, B4galt3, B4galt5,
B4galt6, B930036G03Rik, B9d2, Bag1, Bag2, Bag4, Baiap2, Bak1, Banf1, Bax, Baz1a, Baz1b, BB182297, Bbln, BC002059, BC003965, BC010981, BC016423, BC017643, BC018242, BC023829, BC023969, BC026590, BC027231, BC030867,
BC048355, BC055324, BC056474, BC057079, BC062258, Bcar1, Bcas2, Bcat1, Bcat2, Bccip, Bckdhb, Bcl10, Bcl2l13, Bcl6, Bcl7c, Bclaf1, Bcor, Bcr, Bcs1l, Bdh1, Bend3, Bet1l, Bhlhe40, Bid, Bin1,
Bin3, Birc5, Birc6, Blmh, Bloc1s2, Bloc1s4, Bloc1s6, Bltp2, Bltp3a, Bltp3b, Blvra, Bmal1, Bmi1, Bms1, Bnc2, Bnip1, Bnip2, Bnip3, Bod1, Bok, Bola2, Bola3, Bop1, Bora, Borcs5,
Bpgm, Bpnt1, Brca1, Brcc3, Brd10, Brd2, Brd3, Brd3os, Brd4, Brd9, Bri3bp, Brip1os, Brix1, Brk1, Brpf1, Brwd1, Btaf1, Btbd10, Btbd19, Btbd9, Btf3, Btg2, Bub1, Bub1b, Bub3,
Bud13, Bud23, Bud31, Bysl, Bzw1, Bzw2, C030015D19Rik, C1galt1c1, C1qbp, C1qtnf12, C2cd2l, C530047H08Rik, C78997, Ca12, Ca13, Ca6, Cab39l, Cables1, Cachd1, Cacnb2, Cacng7, Cactin, Cacybp, Cad, Calb2,
Calm1, Calr, Camk2g, Camk2n2, Camkk1, Camsap1, Cand1, Cand2, Capn3, Capn6, Capza1, Capza2, Card10, Carm1, Carnmt1, Cars1, Cars2, Casc3, Cask, Casp3, Casp8ap2, Castor2, Cav2, Cblc, Cbr3,
Cbx1, Cbx4, Cbx5, Cbx6, Ccar1, Ccdc107, Ccdc12, Ccdc124, Ccdc126, Ccdc127, Ccdc134, Ccdc137, Ccdc22, Ccdc34, Ccdc43, Ccdc47, Ccdc6, Ccdc77, Ccdc85b, Ccdc86, Ccdc9, Ccdc92, Ccdc93, Ccdc97, Ccl4,
Ccm2, Ccn4, Ccna2, Ccnb1, Ccnb2, Ccnc, Ccnd1, Ccnd2, Ccnd3, Ccne1, Ccne2, Ccnf, Ccng1, Ccnh, Ccnk, Ccny, Ccp110, Ccr2, Ccsap, Cct2, Cct3, Cct4, Cct5, Cct6a, Cct7,
Cct8, Ccz1, Cd164, Cd2bp2, Cd320, Cd34, Cd44, Cd46, Cd47, Cd82, Cdan1, Cdc123, Cdc14b, Cdc20, Cdc23, Cdc25a, Cdc25b, Cdc25c, Cdc27, Cdc34, Cdc37l1, Cdc42bpb, Cdc42ep2, Cdc42se1, Cdc42se2,
Cdc45, Cdc5l, Cdc6, Cdc7, Cdc73, Cdca2, Cdca3, Cdca4, Cdca5, Cdca7, Cdca7l, Cdca8, Cdipt, Cdiptos, Cdk1, Cdk11b, Cdk12, Cdk13, Cdk16, Cdk18, Cdk2, Cdk2ap1, Cdk2ap2, Cdk4, Cdk6,
Cdk8, Cdkal1, Cdkn1a, Cdkn1b, Cdkn2c, Cdkn2d, Cdr2, Cdr2l, Cds2, Cdsn, Cdt1, Cdv3, Cdyl, Cebpb, Cebpg, Cebpz, Celf1, Celf2, Cenpa, Cenpe, Cenpf, Cenph, Cenpi, Cenpk, Cenpl,
Cenpm, Cenpn, Cenpo, Cenpp, Cenpq, Cenps, Cenpt, Cenpu, Cenpw, Cep128, Cep152, Cep19, Cep192, Cep20, Cep43, Cep55, Cep57, Cep57l1, Cep76, Cep83, Cep85, Cerk, Cers2, Cers5, Cfap20,
Cfap298, Cfap36, Cfdp1, Cfl1, Cgas, Cggbp1, Cgrrf1, Chac1, Chac2, Chaf1b, Chchd1, Chchd2l2, Chchd3, Chchd4, Chchd7, Chd1, Chd1l, Chek1, Chek2, Cherp, Chic2, Chka, Chlsn, Chmp3, Chn2,
Chordc1, Chsy1, Chtf18, Chuk, Ciao2a, Ciao2b, Ciapin1, Ciart, Cib1, Cic, Cimip2a, Cinp, Cip2a, Cisd1, Cisd2, Ckap2, Ckap2l, Ckap4, Ckap5, Ckb, Cks1b, Cks2, Clasp2, Clcc1, Clcn1,
Clcn3, Clcn4, Clcn5, Clcn6, Clcn7, Clec4g, Clhc1, Clic6, Clk2, Cln5, Cln8, Clns1a, Clpb, Clpp, Clptm1, Clptm1l, Clspn, Clta, Cltb, Cltc, Cluh, Cmc2, Cmpk1, Cmss1, Cmtm7,
Cnbp, Cndp2, Cnep1r1, Cnih1, Cnih4, Cnn1, Cnot1, Cnot10, Cnot3, Cnot6, Cnot9, Cnpy4, Cnst, Cntrob, Coa3, Coa6, Coa7, Cog8, Coil, Col1a1, Col5a1, Col6a3, Commd1, Commd10, Commd2,
Commd6, Commd7, Commd8, Commd9, Comt, Comtd1, Cop1, Copg1, Coprs, Cops2, Cops3, Cops4, Cops5, Cops6, Cops7a, Cops8, Copz1, Coq10b, Coq4, Coq5, Coq6, Coq7, Coq9, Coro1c, Coro7,
Cotl1, Cox10, Cox11, Cox18, Cox19, Cox5a, Cox5b, Cox8a, Cox8c, Cpne1, Cpne5, Cpox, Cpsf1, Cpsf2, Cpsf4, Cpsf6, Cptp, Cr1l, Crabp2, Crat, Crcp, Creb3l1, Creg1, Creld2, Crip2,
Crk, Crlf3, Crls1, Cry1, Cryab, Cs, Csde1, Cse1l, Csgalnact1, Csk, Csnk1a1, Csnk1d, Csnk1g3, Csnk2a1, Csnk2a2, Csnk2b, Csrnp2, Cstf1, Cstf2, Ctbp1, Ctbp2, Ctdnep1, Ctdp1, Ctdspl2, Cth,
Cthrc1, Ctnnal1, Ctnnbl1, Ctr9, Ctsa, Ctsb, Ctsc, Ctsf, Ctu2, Cul1, Cul2, Cul3, Cul5, Cuta, Cwc15, Cwc27, Cwf19l1, Cxcl10, Cxcl15, Cxcl5, Cxxc1, Cxxc5, Cyb5b, Cyb5r1, Cyb5r4,
Cyc1, Cygb, CYHR1, Cyp2s1, Cyp7b1, Cyrib, Cysrt1, Cystm1, Cyth3, D030056L22Rik, D1Ertd228e, D1Ertd448e, D2hgdh, D4Ertd117e, D630045J12Rik, D8Ertd738e, D9Mgi32, Dact3, Dag1, Dancr, Dapp1, Dars1, Daxx, Dazap1, Dbf4,
Dbi, Dbndd2, Dbr1, Dbt, Dcaf1, Dcaf11, Dcaf13, Dcaf15, Dcakd, Dcbld1, Dcdc2a, Dck, Dclk1, Dclre1a, Dclre1b, Dcps, Dcst2, Dctd, Dctn5, Dctpp1, Dcun1d2, Dcun1d4, Dcun1d5, Ddah1, Ddi2,
Ddias, Ddit3, Ddit4, Ddr2, Ddx1, Ddx10, Ddx11, Ddx18, Ddx19a, Ddx19b, Ddx20, Ddx21, Ddx24, Ddx27, Ddx31, Ddx39a, Ddx39b, Ddx3x, Ddx3y, Ddx41, Ddx46, Ddx47, Ddx49, Ddx5, Ddx51,
Ddx52, Ddx54, Ddx55, Ddx56, Defa-rs2, Defa15, Defa3, Degs1, Dek, Dele1, Dennd1b, Dennd2a, Denr, Depdc1a, Depdc1b, Depdc5, Depdc7, Dera, Derl1, Derl2, Des, Desi1, Desi2, Dgat2, Dgcr2,
Dgcr8, Dgkz, Dhcr24, Cit, Dhfr, Dhodh, Dhps, Dhrs13, Dhrs7b, Dhx15, Dhx16, Dhx29, Dhx30, Dhx32, Dhx33, Dhx35, Dhx36, Diaph1, Diaph3, Dimt1, Dipk2a, Dis3, Disp2, Dixdc1, Dkc1,
Dlat, Dap3, Dlgap5, Dlk2, Dlst, Dna2, Dnaaf10, Dnaaf2, Dnaaf5, Dnaja1, Dnaja2, Dnaja3, Dnajb1, Dnajb11, Dnajb12, Dnajc1, Dnajc11, Dnajc12, Dnajc13, Dnajc15, Dnajc2, Dnajc21, Dnajc24, Dnajc25, Dnajc27,
Dnajc3, Dnajc5, Dnajc8, Dnajc9, Dnm1l, Dnm2, Dnmt1, Dnttip2, Dock11, Dohh, Dolk, Dolpp1, Donson, Dot1l, Gpt, Dpagt1, Dpf1, Dpf2, Dpf3, Dph2, Dph3, Dph5, Dpp9, Dpy19l1, Dpy19l3, Dpy30,
Drg2, Dscc1, Dsn1, Dtl, Dtnbp1, Dtx2, Dtx4, Dtymk, Dubr, Dus1l, Dus2, Dus3l, Dusp11, Dusp12, Dusp14, Dusp16, Dusp22, Dusp3, Dusp7, Dusp8, Dut, Dvl1, Dvl2, Dym, Dync1li2,
Dynll1, Dynll2, Dynlt1a, Dyrk1a, Dyrk3, E130114A11Rik, E130116L18Rik, E2f1, E2f4, E2f5, E2f6, E2f7, E2f8, Eaf1, Ebna1bp2, Ecd, Ece2, Echdc1, Ecsit, Ect2, Edc4, Edem1, Edn2, Eea1, Eed,
Eef1akmt1, Eef1akmt2, Eef1d, Eef1e1, Eef1g, Eef2k, Efhd2, Efr3a, Eftud2, Egln1, Egln2, Egln3, Ehd1, Ehd4, Eif1, Eif1a, Eif1ad, Eif1ax, Eif1b, Eif2ak1, Eif2b1, Eif2b2, Eif2b3, Eif2b4, Eif2d,
Eif2s1, Eif2s2, Eif2s3x, Eif3a, Eif3b, Eif3c, Eif3d, Eif3e, Eif3g, Eif3i, Eif3j2, Eif3l, Eif4a1, Eif4a3, Eif4e, Eif4e2, Eif4ebp1, Eif4ebp2, Eif4enif1, Eif4g1, Eif4g2, Eif4g3, Eif4h, Eif5, Eif5a,
Eif5b, Eif6, Eipr1, Elac2, Elavl1, Ell, Elmo1, Elmo2, Eloa, Elof1, Elovl1, Elovl4, Elovl5, Elovl6, Elp1, Elp4, Elp5, Elp6, Emb, Emc1, Emc2, Emc4, Emc6, Emc7, Emc8,
Eme1, Emg1, Emilin2, Eml3, Eml5, Enah, Enkd1, Eno1, Eno1b, Eno2, Eno3, Enoph1, Entpd5, Entpd6, Eny2, Eogt, Ep400, Hlf, Epb41l1, Epb41l5, Ephx1, Epn2, Epn3, Eprs1, Eps15,
Eps8, Eral1, Erc1, Ercc1, Ercc2, Ercc3, Ercc6l, Ercc6l2, Ercc8, Erdr1x, Erg28, Ergic1, Ergic2, Erh, Eri1, Eri2, Erlin1, Ermp1, Ero1a, Erp29, Erp44, Esco2, Esd, Esf1, Espl1,
Etaa1, Etf1, Erf, Etfdh, Ethe1, Etnk1, Ets1, Ets2, Etv6, Evc2, Evl, Exo1, Exoc1, Exoc4, Exoc5, Exoc6, Exog, Exosc1, Exosc10, Exosc2, Exosc3, Exosc4, Exosc7, Exosc8, Exosc9, Extl3,
Ezh2, Ezr, Faap24, Fabp5, Fadd, Fads1, Fads2, Fads3, Faf1, Fam111a, Fam114a2, Fam120a, Fam133b, Fam135a, Fam149a, Fam162a, Fam171b, Fam174c, Fam204a, Fam216a, Fam217b, Fam50a, Fam53a, Fam53c, Fam72a,
Fam91a1, Fam98a, Fam98b, Fanca, Fancb, Fancd2, Fancf, Fanci, Fancl, Fancm, Farp2, Fars2, Farsa, Farsb, Fasn, Fastkd1, Fastkd2, Fastkd3, Fastkd5, Fau, Fbl, Fbn2, Fbxl14, Fbxl15, Fbxo2,
Fbxo3, Fbxo33, Fbxo34, Fbxo42, Fbxo5, Fbxo7, Fbxw22, Fbxw8, Fcf1, Fdxr, Fem1b, Fen1, Fer, Fermt2, Ferry3, Fez2, Fgd1, Fgf13, Fgfr1op2, Fgr, Fig4, Fignl1, Fip1l1, Fitm2, Fiz1,
Fjx1, Fkbp11, Fkbp1a, Fkbp2, Fkbp3, Fkbp4, Fkbp5, Flcn, Flnc, Flot2, Flvcr1, Flywch1, Fmc1, Fmr1, Fnbp1, Fnbp4, Fndc3c1, Fndc4, Fnta, Fntb, Fosl1, Foxa2, Foxg1, Foxk2, Foxm1,
Foxn2, Foxp4, Fpgs, Frmd4b, Frmd8, Frrs1, Fry, Fsaf1, Fsbp, Ftl1, Ftl2-ps, Fto, Ftsj1, Ftsj3, Fundc2, Fxn, Fxr1, Fyttd1, Fzd6, Fzr1, G2e3, G3bp1, G3bp2, G6pdx, G730046D07Rik,
Gabpb1, Gabpb2, Gabra4, Gadd45gip1, Galc, Gale, Galk1, Galm, Galnt1, Galnt12, Gapdh, Gapdhs, Gapvd1, Gar1, Gars1, Gart, Gas2l3, Gas5, Gas7, Gata4, Gata6, Gatad1, Gatad2a, Gatad2b, Gatm,
Gbf1, Gcat, Gcgr, Gclc, Gclm, Gcn1, Gcnt1, Gcsh, Gdap2, Gde1, Gdi2, Gemin4, Gemin5, Gemin6, Gemin7, Get1, Get3, Get4, Gfer, Gfm1, Gfm2, Gfod2, Gfpt2, Gfus, Gga1,
Gga2, Gga3, Ggnbp2, Ggps1, Galt, Ghitm, Gigyf2, Gin1, Gins1, Gins2, Git1, Gja1, Gjb3, Gla, Glce, Gle1, Gli3, Glipr2, Glo1, Glrx3, Glrx5, Gls, Gltp, Glud1, Glul,
Cycs, Gm11175, Gm11583, Gm14057, Gm14399, GM19322, GM19393, GM19482, Gm19494, GM19496, Gm19660, GM19820, GM19974, Gm20014, GM20176, GM20184, GM20195, Gm20266, GM20299, Gm2223, Gm2518, Gm2606, Gm2710, Gm3081, GM3601,
Gm38431, Gm3960, Gm4026, Gm44504, Gm4609, Gm5475, Gm6644, Gm6682, Gm6756, Gm6788, Gm7334, Gm7536, Gm867, Gm8801, Gm9873, Gm9981, Gm9983, Gmds, Gmeb2, Gmfb, Gmip, Gmnn, Gmppa, Gmpr2, Gmps,
Gna11, Gna12, Gna13, Gnai1, Gnaq, Gnb1, Gnb1l, Gnb2, Gne, Gng3, Gng5, Gnl1, Gnl3, Gnl3l, Gnpnat1, Gnptab, Golm1, Golph3, Gon4l, Gorasp1, Gorasp2, Gosr1, Got1, Got1l1, Got2,
Gpaa1, Gpat4, Gpatch4, Gpc1, Gpc6, Gpd1l, Gpd2, Gphn, Gphr, Gpi1, Gpkow, Gpn1, Gpn3, Gpr146, Gpr162, Gpr4, Gps1, Gpsm2, Gpt2, Gpx3, Gpx4, Grhpr, Grin1, Grk2, Grk6,
Grpel1, Grpel2, Grsf1, Grwd1, Gsdmc2, Gsdme, Gsk3a, Gspt1, Gss, Gstcd, Gtf2a2, Gtf2e2, Gtf2f1, Gtf2f2, Gtf2h1, Gtf2h2, Gtf2h4, Gtf2ird1, Gtf3a, Gtf3c1, Gtf3c2, Gtf3c6, Gtpbp10, Gtpbp2, Gtpbp4,
Gtse1, Gucy1a1, Gucy1b1, Guk1, Gusb, Gsr, Gxylt1, Gys1, H19, H1f2, H2ax, H2az1, H3c1, H3c4, H3c7, Hacd1, Hacd2, Hacd3, Hadhb, Hars1, Haspin, Hat1, Haus1, Haus2, Haus3,
Haus4, Haus5, Haus6, Haus8, Hax1, Hbegf, Hbs1l, Hccs, Hcfc1, Hcfc2, Hdac1, Hdac2, Hdac3, Hddc2, Hdgf, Hdhd3, Hdlbp, Heatr1, Heatr3, Heatr6, Helb, Hells, Helq, Herc6, Herpud1,
Hexim1, Hey1, Hgh1, Hgs, Hibadh, Hid1, Hif1a, Higd1a, Hikeshi, Hilpda, Hint1, Hip1r, Hipk2, Hira, Hirip3, Hivep3, Hjurp, Hk1, Hk2, Hlx, Hmbs, Hmces, Hmga1b, Hmgb1, Hmgb2,
Hmgcl, Hmgn1, Hmgn5, Hmgxb3, Hmmr, Hmox1, Hmox2, Hnrnpa2b1, Hnrnpa3, Hnrnpab, Hnrnpc, Hnrnpd, Hnrnpdl, Hnrnpf, Hnrnph1, Hnrnpk, Hnrnpl, Hnrnpll, Hnrnpm, Hnrnpr, Hnrnpu, Homer1, Hopx, Hoxa4, Hoxa5,
Hoxa7, Hoxb2, Hoxc8, Hoxc9, Hpf1, Hprt1, Hps6, Hras, Hs2st1, Hsd17b12, Hsd17b14, Hsf1, Hsp90aa1, Hsp90b1, Hspa12a, Hspa14, Hspa1b, Hspa4, Hspa4l, Hspa5, Hspa9, Hspb8, Hspbp1, Hspd1, Hspe1,
Hsph1, Htatsf1, Htra1, Htra2, Htt, Hus1, Huwe1, Hycc1, Hyls1, Hyou1, Dap, Iars1, Ica1, Ide, Idh3a, Idh3b, Idnk, Ier3ip1, Ier5l, Ifi202b, Ifi30, Ifit1, Ifrd1, Ifrd2, Ift74,
Igf2, Igf2bp1, Igf2bp3, Igfbp5, Igh-VJ558, Ighg1, Igsf8, Il13ra1, Il17rc, Il1rn, Ilf2, Ilf3, Ilkap, Ilrun, Immt, Imp4, Impa1, Impa2, Impdh1, Impdh2, Inava, Incenp, Ing1, Ing2, Ing5,
Inip, Ino80e, Inpp1, Inpp5a, Inpp5b, Inpp5f, Inpp5j, Inppl1, Ins1, Rif1, Ints1, Ints10, Ints11, Ints13, Ints14, Ints15, Ints2, Ints3, Ints5, Ints6, Ints6l, Ints7, Ints8, Ints9, Ipmk,
Ipo11, Ipo13, Ipo4, Ipo5, Ipo7, Ipo8, Ipo9, Ipp, Ippk, Iqgap3, Iqsec1, Irak1bp1, Irf3, Irx1, Irx2, Irx5, Isca1, Isca2, Isg20l2, Isoc1, Ist1, Isy1, Isyna1, Itfg2, Itga5,
Itga6, Itgav, Itgb1bp1, Itpa, Itpk1, Itpr3, Itprid2, Itsn1, Iws1, Jade1, Jagn1, Jak1, Jak3, Jcad, Jdp2, Jmjd4, Jmjd6, Josd1, Jpt1, Jpt2, Jpx, Jun, Kansl1l, Kansl2, Kars1,
Kat14, Kat2a, Kat5, Kat7, Katna1, Katnb1, Katnbl1, Kbtbd11, Kbtbd2, Kcmf1, Kcnh2, Kcnk4, Kcnk5, Kctd17, Kctd3, Kctd7, Kctd9, Kdelr2, Kdg4, Kdm2a, Keap1, Khdrbs1, Khdrbs3, Khsrp, Kif11,
Kif18a, Kif18b, Kif1c, Kif20a, Mpp1, Kif20b, Kif21b, Kif22, Kif23, Kif2a, Kif2c, Kif4, Kif5b, Kifc3, Klf10, Klf14, Klf16, Klf4, Klf9, Klhdc10, Klhdc3, Klhdc4, Klhl2, Klhl22, Klra21, Kmt2b,
Kmt5a, Knl1, Knop1, Knstrn, Kntc1, Kpna1, Kpna2, Kpna3, Kpna6, Kpnb1, Kras, Kri1, Krr1, Krt19, Krtap3-1, Krtcap2, Ksr1, Kti12, Kyat3, L2hgdh, L3mbtl2, Lamp1, Lamtor1, Lamtor3, Lamtor5,
Lancl2, Lao1, Lap3, Laptm4b, Larp1, Larp1b, Larp4, Larp4b, Larp7-ps, Lars2, Lbr, Lca5, Lce3b, Lclat1, Ldah, Dld, Ldlr, Ldlrad3, Leo1, Leprotl1, Letm1, Lgals1, Lgals2, Lgals3, Lgmn,
Lgr4, Lgr5, Lhx4, Lhx9, Lias, Lig1, Limd1, Lin54, Lin7c, Lin9, Lipg, Lix1, Llph, Lman1, Lman2, Lmf2, Lmna, Lmnb1, Lmnb2, Lnx2, LOC100044508, LOC100045148, LOC100045866, LOC100503611, LOC100504120,
LOC100504348, LOC100504834, LOC100504949, LOC100504952, LOC100504993, LOC100505027, LOC100505278, LOC100505293, LOC547349, LOC552912, LOC78032, Lonp1, Lonp2, Lonrf3, Loxl2, Lpar2, Lpcat1, Lpin2, Lpl, Lrig1, Lrp8, Lrpap1, Lrpprc, Lrr1, Lrrc40,
Lrrc42, Lrrc47, Lrrc4b, Lrrc59, Lrrc8c, Lrwd1, Lsg1, Lsm1, Lsm11, Lsm12, Lsm14a, Lsm2, Lsm3, Lsm4, Lsm5, Lsm6, Lsm7, Lsr, Lss, Lta4h, Ltap1, Ltbr, Ltc4s, Ltv1, Luc7l2,
Luzp1, Ly6a, Ly6e, Ly6g6c, Lyar, Lypla1, Lypla2, Lyrm4, Lysmd2, Lyst, Lzts3, M6pr, Macroh2a1, Mad1l1, Mad2l1, Mad2l1bp, Mad2l2, Bap1, Magoh, Magohb, Magt1, Maip1, Mak16, Maml1, Man1a2,
Manba, Manf, Maoa, Map1b, Map1s, Map2k1, Map2k2, Map2k3, Map2k4, Map2k6, Map3k12, Map3k20, Map3k3, Map3k4, Map3k7, Map4k2, Map4k4, Map7d1, Mapk1, Mapk14, Mapk6, Mapk8, Mapk9, Mapkapk2, Mapre1,
Mapre2, Marchf5, Mark2, Mark3, Mark4, Mars1, Masp1, Mast2, Mast3, Mastl, Mat2a, Matr3, Mavs, Maz, Mbd1, Pcm1, Mbd2, Mbd3, Mbnl1, Lpcat4, Mboat7, Mccc2, Mcfd2, Mcl1, Mcm10, Mcm2,
Mcm3, Mcm4, Mcm5, Mcm6, Mcm7, Mcm8, Mcmbp, Mcph1, Mcrip2, Mcrs1, Mcts1, Mcts2, Mcu, Mcub, Mdh2, Mdm2, Mdn1, Me2, Mecr, Med1, Med10, Med12, Med14, Med17, Med19,
Med20, Med21, Med22, Med25, Med26, Med27, Med28, Med29, Med30, Med4, Med6, Med8, Med9, Medag, Melk, Memo1, Men1, Mesd, Mest, Metap1, Metap2, Metrn, Mettl1, Mettl14, Mettl16,
Mettl17, Mettl18, Mettl22, Mettl28, Mettl6, Mettl8, Mettl9, Mex3c, Mex3d, Mfap3, Mfhas1, Mfn2, Mfsd11, Mfsd2a, Mgat4b, Mgme1, Mgp, Mib1, Micos10, Mid1ip1, Mief1, Mif, Miga2, Miip, Mims1,
Mindy2, Mindy3, Mipep, Mis12, Mis18a, Mis18bp1, Mitd1, Mix23, Mki67, Mkks, Mkln1, Mknk1, Mknk2, Mlec, Mlf2, Mllt1, Mllt11, Mlst8, Mlx, Mmachc, Mmadhc, Mmd, Mmgt1, Mmp24, Mms22l

Gene set: sirolimus mus musculus gpl1261 gse5332 chdir
Study: GSE5332
